# GSE201217_5_v_1_usf2_mouse

Organism: Mus musculus (genes given as human orthologs)
Source: Harmonizome dataset RummaGEO Gene Perturbation Signatures
Set type: gene perturbation
Association: gene-gene perturbation associations by differential expression of genes across RNA-seq samples from NCBI GEO
Measurement: gene expression by RNA-seq

scrambled shrna treated pwk 2 tail primary fibroblast control ionizing radiation 15 gy vs usf2 shrna treated pwk senescent days tail primary fibroblast knockdown ionizing radiation 15 gy (RummaGEO, )

Increased expression (37):
ACADM ANKRD13D ANXA1 APOBEC1 ARMCX6 CA6 CASP6 CHGA CNP CXCL12 DPP7 ECH1 EEF2KMT EIF4B ERGIC3 GABRB2 HTATIP2 HYKK IAH1 ISM1 IZUMO4 LST1 LTC4S MCEE MGST2
MMP11 NHLRC3 PCDH8 SCP2 SLC25A35 TMEM220 TNFSF12 TNK1 TSPO WNT7B YPEL2 ZNF608

Decreased expression (36):
- AARS1 (alanyl-tRNA synthetase 1)
- ATG2B (autophagy related 2B)
- BMS1 (BMS1 ribosome biogenesis factor)
- CAPN15 (calpain 15)
- CARS1 (cysteinyl-tRNA synthetase 1)
- CD93 (CD93 molecule)
- CEP295 (centrosomal protein 295)
- DDX23 (DEAD-box helicase 23)
- FASN (fatty acid synthase)
- FASTKD2 (FASTK mitochondrial RNA regulator 2)
- GEMIN5 (gem nuclear organelle associated protein 5)
- GSPT1 (G1 to S phase transition 1)
- IARS1 (isoleucyl-tRNA synthetase 1)
- IL11 (interleukin 11)
- KAT14 (lysine acetyltransferase 14)
- KNOP1 (lysine rich nucleolar protein 1)
- LARP1 (La ribonucleoprotein 1, translational regulator)
- MRTFA (myocardin related transcription factor A)
- NCBP1 (nuclear cap binding protein subunit 1)
- NKRF (NFKB repressing factor)
- NUP153 (nucleoporin 153)
- OR7C2 (olfactory receptor family 7 subfamily C member 2)
- POLR1A (RNA polymerase I subunit A)
- PRCC (proline rich mitotic checkpoint control factor)
- PRKAR2A (protein kinase cAMP-dependent type II regulatory subunit alpha)
- PTK2 (protein tyrosine kinase 2)
- RAP1GAP2 (RAP1 GTPase activating protein 2)
- RUBCN (rubicon autophagy regulator)
- SIPA1L2 (signal induced proliferation associated 1 like 2)
- SLC7A1 (solute carrier family 7 member 1)
- SNCAIP (synuclein alpha interacting protein)
- TAF4B (TATA-box binding protein associated factor 4b)
- TEC (tec protein tyrosine kinase)
- TJP2 (tight junction protein 2)
- TNPO3 (transportin 3)
- TTLL12 (tubulin tyrosine ligase like 12)

Study: GSE201217
Link: https://rummageo.com/term-search?q=GSE201217
